# Docetaxel (Trihydrate)_LS 180

Organism: Homo sapiens
Source: Harmonizome dataset Tahoe Therapeutics Tahoe 100M Perturbation Atlas
Set type: drug perturbation
Association: gene-drug perturbation associations by differential expression of gene following drug perturbation
Measurement: gene expression by RNA-seq

Docetaxel (Trihydrate) perturbation in LS 180 cell line (Tahoe Therapeutics)

Increased expression (100):
- HSP90AA1 (heat shock protein 90 alpha family class A member 1)
- HSP90AB1 (heat shock protein 90 alpha family class B member 1)
- RPS12 (ribosomal protein S12)
- NPM1 (nucleophosmin 1)
- RPLP2 (ribosomal protein lateral stalk subunit P2)
- SRRM2 (serine/arginine repetitive matrix 2)
- RPL37A (ribosomal protein L37a)
- RPS3 (ribosomal protein S3)
- CALR (calreticulin)
- RPS17 (ribosomal protein S17)
- EEF2 (eukaryotic translation elongation factor 2)
- RPL3 (ribosomal protein L3)
- EREG (epiregulin)
- RPS6 (ribosomal protein S6)
- MDM2 (MDM2 proto-oncogene)
- PDIA4 (protein disulfide isomerase family A member 4)
- TMSB4X (thymosin beta 4 X-linked)
- EIF3A (eukaryotic translation initiation factor 3 subunit A)
- FAM13A (family with sequence similarity 13 member A)
- HNRNPH1 (heterogeneous nuclear ribonucleoprotein H1)
- RPL23 (ribosomal protein L23)
- DNAJC5 (DnaJ heat shock protein family (Hsp40) member C5)
- GPRC5A (G protein-coupled receptor class C group 5 member A)
- RPS27A (ribosomal protein S27a)
- PNN (pinin, desmosome associated protein)
- RPL21 (ribosomal protein L21)
- HNRNPA2B1 (heterogeneous nuclear ribonucleoprotein A2/B1)
- MED13L (mediator complex subunit 13L)
- RPL19 (ribosomal protein L19)
- RPL5 (ribosomal protein L5)
- EIF4B (eukaryotic translation initiation factor 4B)
- ZNF292 (zinc finger protein 292)
- GOLGA4 (golgin A4)
- HSPA8 (heat shock protein family A (Hsp70) member 8)
- RPL26 (ribosomal protein L26)
- EEF1A1 (eukaryotic translation elongation factor 1 alpha 1)
- RPL36 (ribosomal protein L36)
- RPS2 (ribosomal protein S2)
- RPS25 (ribosomal protein S25)
- KMT2E (lysine methyltransferase 2E (inactive))
- NUP58 (nucleoporin 58)
- RPL12 (ribosomal protein L12)
- NCKAP1 (NCK associated protein 1)
- CCNL1 (cyclin L1)
- TPM3 (tropomyosin 3)
- CEACAM5 (CEA cell adhesion molecule 5)
- CALM2 (calmodulin 2)
- RPL17-C18orf32 (RPL17-C18orf32 readthrough)
- P4HA1 (prolyl 4-hydroxylase subunit alpha 1)
- CAPRIN1 (cell cycle associated protein 1)
- EIF5 (eukaryotic translation initiation factor 5)
- CSDE1 (cold shock domain containing E1)
- GPBP1L1 (GC-rich promoter binding protein 1 like 1)
- TUBA1B (tubulin alpha 1b)
- RPL38 (ribosomal protein L38)
- HDGF (heparin binding growth factor)
- RPS19 (ribosomal protein S19)
- ARGLU1 (arginine and glutamate rich 1)
- H2AC6 (H2A clustered histone 6)
- SRSF11 (serine and arginine rich splicing factor 11)
- PAPOLA (poly(A) polymerase alpha)
- MXI1 (MAX interactor 1, dimerization protein)
- SET (SET nuclear proto-oncogene)
- CANX (calnexin)
- MKI67 (marker of proliferation Ki-67)
- MUC5AC (mucin 5AC, oligomeric mucus/gel-forming)
- VEGFA (vascular endothelial growth factor A)
- ASCC3 (activating signal cointegrator 1 complex subunit 3)
- ANP32B (acidic nuclear phosphoprotein 32 family member B)
- HNRNPM (heterogeneous nuclear ribonucleoprotein M)
- CKAP2 (cytoskeleton associated protein 2)
- ANKRD11 (ankyrin repeat domain 11)
- HUWE1 (HECT, UBA and WWE domain containing E3 ubiquitin protein ligase 1)
- RPS11 (ribosomal protein S11)
- UBC (ubiquitin C)
- OGA (O-GlcNAcase)
- RPL31 (ribosomal protein L31)
- PCM1 (pericentriolar material 1)
- RPL36A (ribosomal protein L36a)
- YES1 (YES proto-oncogene 1, Src family tyrosine kinase)
- PYROXD1 (pyridine nucleotide-disulphide oxidoreductase domain 1)
- EIF2A (eukaryotic translation initiation factor 2A)
- FNDC3A (fibronectin type III domain containing 3A)
- PLEC (plectin)
- COX16 (cytochrome c oxidase assembly factor COX16)
- CENPE (centromere protein E)
- NDRG1 (N-myc downstream regulated 1)
- CKAP5 (cytoskeleton associated protein 5)
- RPS26 (ribosomal protein S26)
- UBA6 (ubiquitin like modifier activating enzyme 6)
- CTNNB1 (catenin beta 1)
- BCLAF1 (BCL2 associated transcription factor 1)
- DNAJC15 (DnaJ heat shock protein family (Hsp40) member C15)
- PSAT1 (phosphoserine aminotransferase 1)
- RPL11 (ribosomal protein L11)
- TUBB4B (tubulin beta 4B class IVb)
- RPS3A (ribosomal protein S3A)
- RPL27 (ribosomal protein L27)
- GIGYF2 (GRB10 interacting GYF protein 2)
- TMF1 (TATA element modulatory factor 1)

Decreased expression (100):
SLC12A2, GAPDH, HSPA5, MYO1E, ATP1B1, EZR, CD55, LDHA, NPSR1, ANXA2, MT2A, RPLP1, NALF1, LOC102724023, LMO7, PTPRK, LOC112694756, MUC6, EXT1, ITGA6, RPL35A, HMGA1, PABPC1, GMDS, HSPD1,
SLC7A11, CEMIP, ACTN4, FOS, AGAP1, GREB1L, ALCAM, CADPS, MED13, PHLDA1, PGK1, FTH1, SCD, ANTXR2, KRT19, AHNAK, TMSB10, VCL, BAIAP2L1, EMP1, S100P, CCND1, PERP, B2M, SLC38A2,
MUC17, TTC3, PTMA, ABLIM1, PDLIM5, LRRFIP1, ANXA1, FOXO1, AFF1, LMNA, PITPNC1, TXNIP, POTEF, KLF6, ATP2B1, TBC1D8, GPHN, RHPN2, EGR1, ATXN1, MT1X, ONECUT3, LGALS3, FHL2, BCAT1,
LAMA4, LGR4, TNFRSF21, ITPR2, IER3, NR4A1, MGAT5, MAML2, RRBP1, SMYD3, MBNL1, IRF2BP2, RPL7, PRAG1, DIAPH2, HMGB1, JUN, SHROOM3, PRG2, TC2N, SPDYA, RNF217, NCEH1, GAREM1, PER2
